# Tbk1 Ripk1-Driven Apoptosis Aging GSE116613 2

Organism: Mus musculus
Source: Enrichr library RNAseq Automatic GEO Signatures Mouse
Set type: genes differentially expressed between conditions of a GEO RNA-seq study

Up-regulated or higher (250):
Plagl2, Rab3il1, Acsl3, Rubcnl, Pithd1, Gle1, Utp3, Zfyve27, Hus1, Kansl2-ps, Naa10, Zfp583, Cdyl2, Cstf2, Casp9, Sqle, Emd, Kcnk6, Cep350, Tlk2, Pcnt, Myo19, Ubr2, Lrrc8c, Ccne1,
Coro1a, Gm9830, Tdrd7, Ptk2, Ttc39c, Dnaaf10, Sbf2, Tpcn2, Zpr1, Nedd4l, Mrps5, Them4, Gm10193, Pwp2, Nanp, Rad1, Zfp61, Adnp2, Usp5, Atg9b, Taok3, Nde1, Nsmaf, Phka2, Stimate,
Slc20a2, Zkscan1, Mrpl23, Myo1b, Senp1, Eme1, Kdm3b, Ino80e, Anapc15, Ufd1, Trmt2a, Zfp28, Zfp512b, Kdm1a, Slc60a1, Gm15387, Lss, Erdr1x, Atg16l1, Impdh2-ps, Impdh2, Cep95, Pcdhga5, Tlr9, Sh3glb2,
Ptchd1, Miip, Sh2d1b1, Nsun4, Clec10a, Mthfd1l, Pip4p1, Gtf3c6, Ccdc22, Cptp, Ttc27, Cd72, Dynlt1-ps1, Gapdh-ps16, Fhl3, 2410002F23Rik, Ripk3, Tbc1d22b, Mybl2, Utp6, Pals2, Dlg1, Hsd17b8, Tubb2a, Gm43540,
Fdps, Gm6863, Exosc10, Tacc1, Idnk, Tuba1c, Zfp646, Gm27029, Lrrc59, Ilk, Plpp7, Marco, Gtpbp1, Shmt1, Plrg1, Setd6, Mapkbp1, Gm4202, Carhsp1, Peli3, Ttpal, Kat14, Pi4k2b, Pacsin2, Smarcd2,
Mfn2, Dennd4b, Ash1l, Themis2, Oas1g, Slco2b1, Plcg1, Tmem229b, Zbtb39, Stxbp1, Pdxk, Zfp287, Dcp1b, Tspyl2, 2310057M21Rik, Dok2, Mpc1-ps, Surf2, Zfp623, Selenoo, Chst15, Arhgap4, Col18a1, Gm14434, Irf1,
Sash3, Zfp30, Atp8b2, Atmin, Hps6, Cacna1a, Eif2b5, Slc9a9, Anks1, Ehd4, Ankrd55, Pfkfb1, Plekho2, Fcgr1, Ttc17, Gart, Bod1l, Aifm1, Lpxn, Plppr3, Mfap1b, Snn, Scarf1, Slx4, Fads1,
Tk1, Cchcr1, Pparg, Myc, C5ar1, Epb41, Trim27, Plxna3, Pbx2, Arhgef10l, Grsf1, Tyw1, Ddx54, Prkn, Gm14295, Faf2, Wnk1, Nup153, Gm12715, Uba5, Nrm, Rps29, Gm6505, Rpl38, Arrb1,
Kctd3, Rbfa, Ifi35, Evl, Nelfa, Gpr146, Smad5, Btd, Gale, Kntc1, Matk, Nf1, Polg2, Mid1, Gm14176, Fzr1, Mocs3, Rangap1, Usp48, Tepsin, Rev3l, Akap1, Tbc1d31, Med26, Gna12,
Srrt, Cdca4, Cd300ld3, GM10718, Trmo, Lpl, Rps28, Nup85, Per1, Zfp777, Gm12338, Pih1d1, Smox, Nup133, Ddx39a, Mettl17, Srrm2, Pip5k1a, Tcerg1, Sirpb1b, Tet3, Nolc1, Sp100, Ets2, Nnt

Down-regulated or lower (249):
1600012H06Rik, 4930522L14Rik, Abcb1a, Acadsb, Adam10, ADSS, Agfg1, AI987944, Ak1, Aldh1b1, Aldoc, Ampd3, Angptl2, Ap3s1, Apoo, Arf4, Arg2, Arl8b, Arrdc3, Atg5, Atl2, Atp6-ps, Atp6v1g1, AU040320, Brcc3,
Brox, Cab39, Canx, Capza1-ps1, Castor1, Cav2, Ccdc47, Ccng1, Ccrl2, Cd109, Cd200r4, Cd33, Cd38, Cd53, Cdc50a, Cdc73, Cebpg, Cept1, Cetn3, CH25-588N10.2, Chmp1b, Chmp2b, Chmp5, Chtop, Clcn3,
Clec4d, Cln5, Cmpk1, Col11a1, Col14a1, Col1a2, Cops2, Crim1, Ctso, Cybb, Dcun1d1, Diaph2, Dkk2, Dnajb9, Dock10, Dr1, Dusp19, Dzip3, Eea1, Eif2a, Etfrf1, Exoc2, Fam120a, Fam174a, Fam177a,
Fam204a, Flnb, Fnip1, Fundc1, Galnt2, Gdpd1, Ggps1, Gm14305, Gm14391, Gm15590, Gm2026, Gm28661, Gng5, Gpm6a, Gtf2a1, Gtf2h2, Hdac4, Hmgb1, Hpgd, Hscb, Ift70a1, Iigp1c, Il7r, Ing5, Ipo11,
Itprid2, Jade3, Jag1, Jmy, Kif3a, Klhdc10, Klhl24, Klhl38, Klhl9, Klra2, Lair1, Lamp2, Lipo3, Lrif1, Lrp12, Mbtps2, Mctp1, Mef2a, Mettl5, Mfsd6, Mob4, Mpp7, mt-Nd3, Mtm1, Mtmr10,
Mtmr2, Mtpn, Nae1, Ncan, Npy, Olfm2, Olig1, Otud4, Otud6b, Paip1, Pank3, Pccb, Pcmtd1, Pdcd10, Pde4dip, Pdp1, Pecam1, Picalm, Pira2, Plek, Pls3, Pnpla8, Polr1f, Polr2a, Polr2k,
Ppp1r2, Ppp4r3b, Prickle2, Prrg1, Psme4, Ptgir, Ptp4a1, Qki, Qpct, Rab11a, Rab18, Rab2a, Rab32, Ranbp9, Rassf3, Rcn2, Rhbdd1, Rnf11, Rnf13, Rnf2, Rom1, Rtn4rl1, Scamp1, Scoc, Sdcbp,
Sec16a, Sec62, Septin2, Serinc1, Serp1, Sgcb, Sgk3, Skil, Slc12a2, Slc17a5, Gda, Slc25a24, Slc25a40, Slc35a5, Slc71a2, Slc7a4, Smim15, Smpdl3a, Snx10, Sowahc, Spcs1, Sptssa, Ssr3, St8sia4, Steep1,
Stk3, Sub1, Sun1, Swt1, Syn1, Sypl1, Tasl, Tbc1d15, Tbc1d32, Tceal1, Telo2, Tgfbr1, Tiparp, Tjp1, Tlr3, Tlr4, Tmco1, Tmem106b, Tmem154, Tmem221, Tmem254, Tmx4, Tnfaip8, Togaram1, Traf6,
Trim59, Tspan13, Txndc16, Ube2d3, Ube2v2, Uprt, Vamp4, Vamp7, Xlr, Yipf4, Zfp120, Zfp268, Zfp27, Zfp518a, Zfp605, Zfp709, Zfp72, Zfp85, Zfp874a, Zfp931, Zfp942, Zfp984, Znf41-ps, Zyg11b

Study: GSE116613
